Organism: Homo sapiens
Source: Harmonizome dataset NIBR DRUG-seq U2OS MoA Box Gene Expression Profiles
Set type: drug perturbation
Association: gene-drug perturbation associations by differential expression of gene following drug perturbation
Measurement: gene expression by RNA-seq

Increased expression (15):
BAAT, SSR4, DHRS9, LGALS1, FAU, RPS9, SNRPD2, TIMM10, LSM7, RPL28, RPS10, RPL23, RPS15, NDUFS5, NDUFA11

Decreased expression (3):
RBPMS2, PANK4, MCM3

Set: AB-42-AI99_1uM
Dose=1uM, NS 1619, Large Conductance K(Ca) 1.1 (BK, maxi K+) Channel Activators targeting KCNMA1 (Novartis, 4552)
Link: https://pubchem.ncbi.nlm.nih.gov/compound/4552
